Gene list: LJP008 HT29 24H-belinostat-1.11
Species: Homo sapiens
Database: Enrichr library LINCS L1000 Chem Pert
Set type: genes differentially expressed after treatment with a drug or compound
Resource: https://clue.io/

Up-regulated or higher (93):
ADAMTS5, ADD3, ALDOC, ALOX5AP, AOX1, ARMCX1, ATP6AP2, ATP6V1D, BTG1, C14orf132, CCNG2, CD24, CD36, CD59, CHMP2A, CITED2, CPA3, CRABP1, CTSB, CTSG, CXCL14, DMXL2, ENO2, F13A1, FABP4,
FABP7, FCGBP, FKBP1B, FOXO4, FZD2, GLRX, GNAI2, GNG11, GPATCH8, GPM6B, GPX3, GSTT1, GULP1, H2BC5, HEXIM1, HOXA5, HSD17B11, HSPA1A, HSPB1, IDH1, IDS, IRS2, JAG1, LGALS1, LGMN,
MACF1, MAF, MAN1A1, METRN, MMD, MT1X, MXI1, NAV2, NEAT1, NIPSNAP1, NPC2, NUPR1, PBXIP1, PIK3R1, PLAT, PPP1R3C, PRSS23, RABAC1, RNASE1, RTN3, SALL2, SDCBP, SEPHS2, SH3BGRL3, SLC26A2,
SNN, SQSTM1, ST3GAL6, TCN1, TIMP3, TNC, TPP1, TSPAN4, TUBA1A, TUBB2B, TXNIP, VAT1, VCAN, VIM, WDTC1, WIPI1, YPEL5, ZBTB18

Down-regulated or lower (62):
SLC27A2, GALNT7, PDLIM1, ADI1, RPP40, CD48, ALDH3A1, HSPE1, GINS2, FA2H, DCTD, RPIA, C1QBP, CXCL10, SLC5A6, TMPRSS4, GUSBP11, ASNS, STEAP1, CXCL11, PCBD1, ACAT1, ANP32B, SIK1, H2AX,
HSPD1, SMYD2, EPCAM, FABP5, TYMS, GZMB, SH3TC1, CEP15, FOSL1, TARBP1, TRIP13, ODC1, UBA6, PTPN3, CCNA2, NKX3-1, TP53, PUS7, PAICS, SPRR3, KRT13, XIST, CCT4, CXCL9, DUSP2,
FASN, IDO1, SNRPB, DDX21, CD38, HSP90AA1, SLC35F2, MTHFD2, ADGRE5, TSPAN8, HMGB2, CKS2
